RPS3
Homo sapiens, Harmonizome dataset CM4AI KOLF21J CRISPRi Gene Perturbation Atlas

ribosomal protein S3. Ribosomes, the organelles that catalyze protein synthesis, consist of a small 40S subunit and a large 60S subunit. Together these subunits are composed of 4 RNA species and approximately 80 structurally distinct proteins. This gene encodes a ribosomal protein that is a component of the 40S subunit, where it forms part of the domain where translation is initiated. The protein belongs to the S3P family of ribosomal proteins. Studies of the mouse and rat proteins have demonstrated that the protein has an extraribosomal role as an endonuclease involved in the repair of UV-induced DNA damage. The protein appears to be located in both the cytoplasm and nucleus but not in the nucleolus. Higher levels of expression of this gene in colon adenocarcinomas and adenomatous polyps compared to adjacent normal colonic mucosa have been observed. This gene is co-transcribed with the small nucleolar RNA genes U15A and U15B, which are located in its first and fifth introns, respectively. As is typical for genes encoding ribosomal proteins, there are multiple processed pseudogenes of this gene dispersed through the genome. Multiple alternatively spliced transcript variants encoding different isoforms have been found for this gene. [provided by RefSeq, May 2012] (NCBI Entrez Gene Database, 6188)

Set type: gene perturbation
Association: gene-gene perturbation associations by differential expression of gene A following perturbation of gene B
Measurement: gene expression by RNA-seq

Increased expression (47):
NNAT ZNF616 E2F1 SUPT7L OLFM3 ZFTA KLHL1 COQ10A FAAP24 CASP9 ZNF799 PDE1A MTMR10 VCPIP1 MMD2 MISO1 TBC1D30 CARF ATP4A CENPS PLP2 PKD1 CDH15 AFAP1L2 AFF3
CDR2L UBXN11 APBA3 TM9SF1 ZKSCAN7 HSPA4L ZNF408 SMG8 SMG9 C19orf81 ANKRD39 DPH2 TGFB1I1 MED15 MIDEAS C6orf141 MVK UCK2 NINL TMEM129 CEP350 PPP4R3B

Decreased expression (100):
- HYAL2 (hyaluronidase 2)
- RGS10 (regulator of G protein signaling 10)
- ODF2L (outer dense fiber of sperm tails 2 like)
- AP1G1 (adaptor related protein complex 1 subunit gamma 1)
- TRMT13 (tRNA methyltransferase 13)
- TARBP1 (tRNA guanosine 2 -O-methyltransferase TARBP1)
- YARS2 (tyrosyl-tRNA synthetase 2)
- HECW2 (HECT, C2 and WW domain containing E3 ubiquitin protein ligase 2)
- ASAH1 (N-acylsphingosine amidohydrolase 1)
- SVIL (supervillin)
- GRIK2 (glutamate ionotropic receptor kainate type subunit 2)
- COPB1 (coat protein complex I subunit beta 1)
- IRF2 (interferon regulatory factor 2)
- SOX12 (SRY-box transcription factor 12)
- KLKB1 (kallikrein B1)
- CD164 (CD164 molecule)
- MZT1 (mitotic spindle organizing protein 1)
- TMEM192 (transmembrane protein 192)
- DAPK3 (death associated protein kinase 3)
- SPRED2 (sprouty related EVH1 domain containing 2)
- TSPYL1 (TSPY like 1)
- FBN3 (fibrillin 3)
- GRID2 (glutamate ionotropic receptor delta type subunit 2)
- TRPC1 (transient receptor potential cation channel subfamily C member 1)
- DDA1 (DET1 and DDB1 associated 1)
- TMEM208 (transmembrane protein 208)
- PRKD2 (protein kinase D2)
- OIP5 (Opa interacting protein 5)
- CHFR (checkpoint with forkhead and ring finger domains)
- ZCCHC10 (zinc finger CCHC-type containing 10)
- PALD1 (phosphatase domain containing paladin 1)
- MOSMO (modulator of smoothened)
- UQCC1 (ubiquinol-cytochrome c reductase complex assembly factor 1)
- ITGAV (integrin subunit alpha V)
- ZNF33A (zinc finger protein 33A)
- BORCS5 (BLOC-1 related complex subunit 5)
- ZFP14 (ZFP14 zinc finger protein)
- RNF217 (ring finger protein 217)
- NETO2 (neuropilin and tolloid like 2)
- MTARC1 (mitochondrial amidoxime reducing component 1)
- RBFA (ribosome binding factor A)
- MICU3 (mitochondrial calcium uptake 3)
- CCNT2 (cyclin T2)
- MLH3 (mutL homolog 3)
- BLTP1 (bridge-like lipid transfer protein family member 1)
- PIGN (phosphatidylinositol glycan anchor biosynthesis class N)
- SAT1 (spermidine/spermine N1-acetyltransferase 1)
- RABGGTB (Rab geranylgeranyltransferase subunit beta)
- YEATS2 (YEATS domain containing 2)
- CDC42SE1 (CDC42 small effector 1)
- SETD2 (SET domain containing 2, histone lysine methyltransferase)
- ATG10 (autophagy related 10)
- TADA2A (transcriptional adaptor 2A)
- ELK1 (ETS transcription factor ELK1)
- SREBF1 (sterol regulatory element binding transcription factor 1)
- BAG4 (BAG cochaperone 4)
- TXNDC9 (thioredoxin domain containing 9)
- RBM4B (RNA binding motif protein 4B)
- COL5A2 (collagen type V alpha 2 chain)
- STK38 (serine/threonine kinase 38)
- OVOL2 (ovo like zinc finger 2)
- LRFN4 (leucine rich repeat and fibronectin type III domain containing 4)
- KIAA0586 (KIAA0586)
- SLC18B1 (solute carrier family 18 member B1)
- LRATD2 (LRAT domain containing 2)
- SCGB3A2 (secretoglobin family 3A member 2)
- SH2D3A (SH2 domain containing 3A)
- DUSP22 (dual specificity phosphatase 22)
- EFR3B (EFR3 homolog B)
- PPP4R1 (protein phosphatase 4 regulatory subunit 1)
- DERL1 (derlin 1)
- PMVK (phosphomevalonate kinase)
- ADGRL1 (adhesion G protein-coupled receptor L1)
- LRRC2 (leucine rich repeat containing 2)
- NOTCH1 (notch receptor 1)
- THSD7B (thrombospondin type 1 domain containing 7B)
- NHERF2 (NHERF family PDZ scaffold protein 2)
- YDJC (YdjC chitooligosaccharide deacetylase homolog)
- TMEM168 (transmembrane protein 168)
- SNAPC5 (small nuclear RNA activating complex polypeptide 5)
- SORBS1 (sorbin and SH3 domain containing 1)
- ACER2 (alkaline ceramidase 2)
- KCMF1 (potassium channel modulatory factor 1)
- PABPC1L (poly(A) binding protein cytoplasmic 1 like)
- SMG5 (SMG5 nonsense mediated mRNA decay factor)
- ARMCX3 (armadillo repeat containing X-linked 3)
- CC2D2A (coiled-coil and C2 domain containing 2A)
- NECAP2 (NECAP endocytosis associated 2)
- PIGG (phosphatidylinositol glycan anchor biosynthesis class G (EMM blood group))
- HMG20B (high mobility group 20B)
- PLXNA1 (plexin A1)
- DHRSX (dehydrogenase/reductase X-linked)
- GALNT3 (polypeptide N-acetylgalactosaminyltransferase 3)
- NPIPB5 (nuclear pore complex interacting protein family member B5)
- COG3 (component of oligomeric golgi complex 3)
- MSANTD3 (Myb/SANT DNA binding domain containing 3)
- SORT1 (sortilin 1)
- SHPRH (SNF2 histone linker PHD RING helicase)
- UVRAG (UV radiation resistance associated)
- CTNNA1 (catenin alpha 1)
